Gene set: CRCGN013_HEPG2_24H:D20
Species: Homo sapiens
Database: Harmonizome dataset Carcinogenome Chemical Perturbation Carcinogenicity Signatures
Description: trichlorofluoromethane 20.0 um perturbation at 24 h in HEPG2 (Carcinogenome)
Set type: small molecule perturbation
Association: gene-small molecule perturbation associations by differential expression of gene following small molecule perturbation
Measurement: gene expression by L1000 assay

Increased expression (41):
- ABCC5 (ATP binding cassette subfamily C member 5)
- LOC122526780 (uncharacterized LOC122526780)
- RRS1 (regulator of ribosome synthesis 1)
- DCUN1D4 (defective in cullin neddylation 1 domain containing 4)
- ADGRE5 (adhesion G protein-coupled receptor E5)
- E2F2 (E2F transcription factor 2)
- MYLK (myosin light chain kinase)
- LCN2 (lipocalin 2)
- HERC6 (HECT and RLD domain containing E3 ubiquitin protein ligase family member 6)
- CYCS (cytochrome c, somatic)
- PPARG (peroxisome proliferator activated receptor gamma)
- CBR3 (carbonyl reductase 3)
- C2CD2 (C2 calcium dependent domain containing 2)
- SYNE2 (spectrin repeat containing nuclear envelope protein 2)
- SNAP25 (synaptosome associated protein 25)
- STIMATE (STIM activating enhancer)
- UBQLN2 (ubiquilin 2)
- SSBP2 (single stranded DNA binding protein 2)
- GPER1 (G protein-coupled estrogen receptor 1)
- RELB (RELB proto-oncogene, NF-kB subunit)
- SLC27A3 (solute carrier family 27 member 3)
- FZD7 (frizzled class receptor 7)
- MAPKAPK5 (MAPK activated protein kinase 5)
- NOSIP (nitric oxide synthase interacting protein)
- AGL (amylo-alpha-1,6-glucosidase and 4-alpha-glucanotransferase)
- CD40 (CD40 molecule)
- HS2ST1 (heparan sulfate 2-O-sulfotransferase 1)
- NUDT9 (nudix hydrolase 9)
- NSDHL (NAD(P) dependent 3-beta-hydroxysteroid dehydrogenase NSDHL)
- ACTR1B (actin related protein 1B)
- WDTC1 (WD and tetratricopeptide repeats 1)
- SLC38A6 (solute carrier family 38 member 6)
- ATAD3A (ATPase family AAA domain containing 3A)
- DNAJB2 (DnaJ heat shock protein family (Hsp40) member B2)
- CDC45 (cell division cycle 45)
- GDPD2 (glycerophosphodiester phosphodiesterase domain containing 2)
- CD1B (CD1b molecule)
- DNMT3A (DNA methyltransferase 3 alpha)
- CFAP44 (cilia and flagella associated protein 44)
- TOGARAM1 (TOG array regulator of axonemal microtubules 1)
- RABAC1 (Rab acceptor 1)

Decreased expression (27):
- LDHD (lactate dehydrogenase D)
- GNAS (GNAS complex locus)
- DNTTIP2 (deoxynucleotidyltransferase terminal interacting protein 2)
- TARBP1 (tRNA guanosine 2 -O-methyltransferase TARBP1)
- CASP3 (caspase 3)
- SLC7A5 (solute carrier family 7 member 5)
- IARS2 (isoleucyl-tRNA synthetase 2, mitochondrial)
- FIS1 (fission, mitochondrial 1)
- DSG2 (desmoglein 2)
- PCNA (proliferating cell nuclear antigen)
- DNM1L (dynamin 1L)
- MAPK13 (mitogen-activated protein kinase 13)
- EIF5 (eukaryotic translation initiation factor 5)
- SUPV3L1 (Suv3 like RNA helicase)
- TMEM109 (transmembrane protein 109)
- STAMBP (STAM binding protein)
- NRIP1 (nuclear receptor interacting protein 1)
- SNX11 (sorting nexin 11)
- WDR26 (WD repeat domain 26)
- TM9SF3 (transmembrane 9 superfamily member 3)
- NUP62 (nucleoporin 62)
- ZMIZ1 (zinc finger MIZ-type containing 1)
- DNAJC2 (DnaJ heat shock protein family (Hsp40) member C2)
- NTM (neurotrimin)
- GLYAT (glycine-N-acyltransferase)
- VNN1 (vanin 1)
- EXT1 (exostosin glycosyltransferase 1)
